Organism: Homo sapiens
Source: Enrichr library HDSigDB Human 2021
Set type: gene signatures collected for Huntington's disease research
Resource: https://www.hdinhd.org/

Genes (75):
- ACAN (aggrecan)
- ADAMTS4 (ADAM metallopeptidase with thrombospondin type 1 motif 4)
- ADM (adrenomedullin)
- ANK1 (ankyrin 1)
- ASB2 (ankyrin repeat and SOCS box containing 2)
- ATF3 (activating transcription factor 3)
- AZGP1 (alpha-2-glycoprotein 1, zinc-binding)
- BEST1 (bestrophin 1)
- CA14 (carbonic anhydrase 14)
- CCBE1 (collagen and calcium binding EGF domains 1)
- CCN1 (cellular communication network factor 1)
- CDH19 (cadherin 19)
- CDKN1C (cyclin dependent kinase inhibitor 1C)
- CHRNA2 (cholinergic receptor nicotinic alpha 2 subunit)
- CNDP1 (carnosine dipeptidase 1)
- DIRAS1 (DIRAS family GTPase 1)
- EN1 (engrailed homeobox 1)
- ENPP6 (ectonucleotide pyrophosphatase/phosphodiesterase 6)
- EPN3 (epsin 3)
- FA2H (fatty acid 2-hydroxylase)
- FHL5 (four and a half LIM domains 5)
- FMOD (fibromodulin)
- FOXF1 (forkhead box F1)
- FSTL1 (follistatin like 1)
- GALNT6 (polypeptide N-acetylgalactosaminyltransferase 6)
- GAS2 (growth arrest specific 2)
- GATA2 (GATA binding protein 2)
- GJB1 (gap junction protein beta 1)
- HS3ST1 (heparan sulfate-glucosamine 3-sulfotransferase 1)
- INHBB (inhibin subunit beta B)
- KCNAB3 (potassium voltage-gated channel subfamily A regulatory beta subunit 3)
- KCNH8 (potassium voltage-gated channel subfamily H member 8)
- KDF1 (keratinocyte differentiation factor 1)
- KITLG (KIT ligand)
- KLF2 (KLF transcription factor 2)
- KLF4 (KLF transcription factor 4)
- KLK1 (kallikrein 1)
- KRT33A (keratin 33A)
- LAG3 (lymphocyte activating 3)
- LAMP5 (lysosome associated membrane protein 5)
- LGI2 (leucine rich repeat LGI family member 2)
- LPL (lipoprotein lipase)
- MAFB (MAF bZIP transcription factor B)
- METTL21C (methyltransferase 21C, AARS1 lysine)
- MGP (matrix Gla protein)
- MITF (melanocyte inducing transcription factor)
- MYH11 (myosin heavy chain 11)
- NGFR (nerve growth factor receptor)
- OLFML2A (olfactomedin like 2A)
- OXGR1 (oxoglutarate receptor 1)
- PARM1 (prostate androgen-regulated mucin-like protein 1)
- PCP4 (Purkinje cell protein 4)
- PLK5 (polo like kinase 5 (inactive))
- PLP1 (proteolipid protein 1)
- PMAIP1 (phorbol-12-myristate-13-acetate-induced protein 1)
- PPP1R17 (protein phosphatase 1 regulatory subunit 17)
- PVALB (parvalbumin)
- RSPO2 (R-spondin 2)
- SH3BP4 (SH3 domain binding protein 4)
- SH3RF2 (SH3 domain containing ring finger 2)
- SINHCAF (SIN3-HDAC complex associated factor)
- SLC45A3 (solute carrier family 45 member 3)
- SLC4A11 (solute carrier family 4 member 11)
- SLC5A11 (solute carrier family 5 member 11)
- SLC6A5 (solute carrier family 6 member 5)
- SMPX (small muscle protein X-linked)
- STAC (SH3 and cysteine rich domain)
- THSD4 (thrombospondin type 1 domain containing 4)
- TMEM139 (transmembrane protein 139)
- TMEM215 (transmembrane protein 215)
- TNNT1 (troponin T1, slow skeletal type)
- TPBG (trophoblast glycoprotein)
- TRPC3 (transient receptor potential cation channel subfamily C member 3)
- UNC5B (unc-5 netrin receptor B)
- ZFP36 (ZFP36 zinc finger CCCH-type)

Set: Markers Of Superior Olivary Complex In Pontine Tegmentum PMID22996553
Study: PMID:22996553
